Organism: Homo sapiens
Source: Harmonizome dataset LINCS L1000 CMAP Signatures of Differentially Expressed Genes for Small Molecules
Set type: small molecule perturbation
Association: gene-small molecule associations by differential expression of gene following small molecule perturbation
Measurement: gene expression by L1000 assay

Increased expression (26):
EIF5A, CD40, RGS2, ISG15, DCN, IGHD, MCAM, FABP4, ID1, CRYAB, LAPTM5, SMAD3, XIST, LOC100505650, IER3, DDX17, IFI6, TM4SF1, KRT18, LAPTM4B, UCP2, MGP, PLIN2, PRKACB, CD24,
COL1A2

Decreased expression (9):
1060P11.3 ARG1 CBLB CXCL12 KCNS3 MEIS2 PERP STK39 TPBG

Set: BRD-K62818989_-666_A375_6.0_h_10.0_um
